Set: CPC004 PC3 6H-carvedilol-10.0
Species: Homo sapiens
Database: Enrichr library LINCS L1000 Chem Pert
Set type: genes differentially expressed after treatment with a drug or compound
Resource: https://clue.io/

Up-regulated or higher (7):
ALDOA, ARHGAP28, CLEC1B, FPGS, GNS, IFNA2, NFIL3

Down-regulated or lower (11):
- CHD8 (chromodomain helicase DNA binding protein 8)
- MELK (maternal embryonic leucine zipper kinase)
- HUNK (hormonally up-regulated Neu-associated kinase)
- EIF5A (eukaryotic translation initiation factor 5A)
- DAXX (death domain associated protein)
- PCLAF (PCNA clamp associated factor)
- HUS1 (HUS1 checkpoint clamp component)
- HSPH1 (heat shock protein family H (Hsp110) member 1)
- CFAP68 (cilia and flagella associated protein 68)
- PRDM16 (PR/SET domain 16)
- CHCHD7 (coiled-coil-helix-coiled-coil-helix domain containing 7)
